Organism: Mus musculus
Source: Enrichr library RNAseq Automatic GEO Signatures Mouse
Set type: genes differentially expressed between conditions of a GEO RNA-seq study

Up-regulated or higher (250):
Gm8281, Lrguk, Ptgr3, BC029722, Gabpa, Fbxo3, Rap2c, Med21, Mterf1b, Rps13-ps2, Masp1, Ackr4, Efhb, Zfp36l2, Snurf, 1110059E24Rik, Gm4724, Ranbp3l, Gm2830, Wdr13, Rnf181, Gm3696, Rhox4d, Emx2, Skap2,
Gm20695, Gas2, Cd300lg, Cmas, Tpm3-rs7, S100pbp, Nudcd1, Lix1l, Pgk1-rs7, Klhl24, Fam171b, Gm9742, Bmpr1b, Pramel12, Zbed6, Snap29, RP23-253I14.4, Crppa, Krt222, Akr1c14, Gm3755, Mccc2, Fam185a, RP23-221P20.2, Ctnna2,
Gpr180, Gm28557, Kif27, Smim19, Stxbp3, Pithd1, Bco1, Etfa, Gm7336, Rb1, Rlbp1, Nipa2, Zfp455, Gm7468, Scoc, Map2k4, Gnai1, Asnsd1, Hoxb3, Gsto1, Gm10705, Gabrb2, Cnbp, Dmrta2, Fgf13,
Gap43, Ifnlr1, Snrpd2, Cox7a2l, Timm8b, Rpl31-ps8, Sec14l2, Cep20, Brd10, Gm5805, Celsr1, Rnf34, Gm4332, Cmpk1, Pigp, CCL21C, Vdac2, Zfp1009, Gm44503, CR974586.1, Ift52, Arhgap11a, Gm8325, Fabp7, Uchl5,
Gm1604b, Or2h1b, Pmch, Imp3, Slc35f5, Siglecg, Bbs9, Dusp18, Gpn3, Tsfm, Ccdc124, Gpr174, Moap1, Ccnc, B3glct, Drap1, Rnd2, Pin1, Pard6g, Ppp1r36, GM20390, Yipf4, Pou3f2, Tecrl, P2rx7,
Nucks1, Gm20716, Mitf, Tomm22, 1700003E16Rik, Fam107b, Gm4617, Tma7-ps, Gpr12, Zfp597, Mmp19, Apoo-ps, Lin7c, Klra2, Vxn, Hrk, Srp19, Dnah7a, Zfp14, Meis1, Septin10, Rab7b, Gm12435, Mmd, Alg2,
Snx4, Mettl1, Ptpn12, Pgam1-ps2, Met, Katna1, Smim1, Hlcs, Stmn2, Tceal6, Gm7353, Zfp770, Zfp141, Klhl28, Cse1l, Dzip3, Gm15427, Kif4, Gm14308, Try5, Trim71, Slc25a3, Trmt112-ps2, Gm5113, Gm14403,
Fbxo2, Angpt1, Kcnn1, Tmem161b, Lin7a, Anxa2, Glud-ps, Yes1, Gm11578, Tm2d1, Rpl9-ps4, Aldh6a1, Smarca1, Gm10221, Gpnmb, Sdhaf1, Ube2u, Gm10308, Gm6565, Cab39, Gm2244, Isoc1, Vamp3, Yeats4, Camk2n1,
Calm2, Thoc7, Dnajb14, Selenof, Arf4, Nupr1, Acat2, Gm20257, Nxt2, Cpne4, RP24-364D22.5, Zfp935, Kcnv1, Gm13340, Sp110-ps1, Cyp2j6, Dnajc28, Cisd2, Zfp968, Vps37a, Elapor2, Rnf144a, Gm6563, Chil5, Igip,
Slc5a4b, Vmn2r87, Gm13092, Tada2b, Zfp1008, Synb, Rps16-ps2, Mageb16, Adam28, Gm21972, Sumo2, Trpc6, Ighg2c, Nadk2, Gm6863, Duxbl1, Gm10076, Cog5, Ttc9c, Pgam5, Vav3, C1qtnf5, Mzt1, Sap18, Tma7

Down-regulated or lower (249):
7530428D23Rik, Abcc4, Abcc9, Acer2, Ackr3, Adam15, Adamts1, Adgrg4, Adgrl4, Adrm1, Ahnak2, Alas1, Angpt2, Apba3, Arhgef33, Arid5a, Armc7, Atp2a3, Atp6-ps, B3gnt3, B4galt1, Bag2, Baiap2, Bcar1, Bmper,
Cables2, Ccdc107, Ccdc142, Ccdc88c, Ccl21d, Ccm2l, Cd248, Cdan1, Cdc42ep3, Cfap298, Cfh, Chga, Cnn1, Cnn2, Col16a1, Col4a1, Crispld2, Cstf1, Cys1, Cytl1, Dennd3, Depp1, Dll4, Dnaaf5, Dnaaf8,
Dnajb1, Dnajb5, Drd2, Dusp1, Dusp15, Duxbl1, E2f4, Efemp2, Egr3, Elovl1, Emp1, Eng, Erdr1x, Esam, Fam110d, Fam219b, Fam222a, Fat2, Fbln5, Filip1l, Flna, Fmo2, Fosl2, Foxf1, Gabra6,
Galnt15, Galnt9, Gata2, Ggcx, Gjc1, Gm10163, Gm11623, Gm12653, Gm12752, Gm12918, Gm13882, Gm15429, Gm15820, Gm17081, Gm17230, Gm17796, Gm20604, GM26602, Gm28035, Gm3052, Gm45140, Gm6517, Gm9353, Gmip, Gpank1,
Grn, Gtf2h3, Gtf2ird1, H2-K1, H2-M10.2, H6pd, Hbb-bs, Hcfc1r1, Heg1, Hsf1, Hspb1, Dap, Ifi35, Igfbp7, Il1r1, Ing4, Irak3, Jag2, Jmjd6, Kcnk9, Kdm6b, Kif26a, Klf2, Klf4, Lama5,
Lipa, Lmod1, Lrrc32, Lsr, Ly6c1, Map3k3, Marveld1, Mfap5, Mrpl38, Mrpl4, Mrps10, Myo1c, Myo1h, Nck2, Nckipsd, Net1, Nfyc, Nosip, Notch4, Nrbp2, Nutf2-ps1, Orai1, Pald1, Parp3, Pcdha2,
Pcdha5, Pdlim7, Pecam1, Per1, Pidd1, Plat, Plekhg3, Plekhg4, Plekhg5, Plk1, Pnpla2, Pom121, Pop5, Ppfibp1, Ppp1r13l, Ppp1r18, Prkd2, Proser2, Prrt1, Ptch2, Tns1, Pzp2, Rab11fip1, Rai1, Ramp2,
Rasd1, Rasip1, Raver1, Rbpms, Pan2, Ren1, Rhoj, Rhox4b, Rin3, Rnase4, Zfp36, Robo4, Rpl15-ps2, Rpl27, Sbno2, Sec14l4, Sema3g, Sgms2, Sh2d3c, Sik1, Slc26a10, Slc2a1, Slc30a1, Slc38a12, Slc7a5,
Slco2b1, Smagp, Smim11, Smtn, Xdh, Spata31f3, Spink10, Srgn, St6galnac2, Stac3, Stk10, Supt7l, Susd2, Syt2, Tagln, Tbc1d4, Tcn2, Tgfbr3, Tgtp1, Tgtp2, Ticam1, Tinagl1, Tmem101, Tmem145, Tmem254,
Tmem43, Tnfaip3, Tns2, Tprn, Trmt112, Tsc22d3, Tssc4, Tubb4b-ps1, Twf2, Ucp2, Unc45b, Usp36, Vtn, Vwf, Xab2, Xbp1, Ybx3, Zbed6, Zfp276, Zfp503, Zfp593, Zfp764, Zmynd15, Zyx

Gene list: Vascular Hyperglycemia Mutants Controls GSE113919 1
Study: GSE113919
